Silenced gene: CLASRP
Species: Homo sapiens
Database: CM4AI KOLF21J CRISPRi Gene Perturbation Atlas, Harmonizome

Up-regulated genes (237):
ZNF560, HBZ, MCEE, ADAM29, FAU, KLHL6, HBG2, EDN3, TACSTD2, NYAP1, ELP1, MSX2, SNRPF, WDR11, FGR, CCR7, CFAP206, TMEM165, CYP2C19, SAMD11, SNRPA, DEFA5, LRTM2, LRP3, ACTL8,
TEX48, ART3, MSH2, GNAT1, SLC6A12, SELPLG, OR13H1, HLX, C20orf202, TRIM74, GABRG1, SOWAHB, SPRR2E, FAXC, OTOS, UCN2, PRSS41, TMEM100, HECW2, HERPUD1, A1CF, DDI2, MUC20, FLACC1, USP50,
SPMIP1, THEMIS, CFAP97D2, IGIP, CLEC19A, RERE, PNMA6F, BNIP5, F13A1, JSRP1, PRPH, RRM2, ESPNL, IL7R, TDRD10, PRSS21, C5AR2, RPL35, KIF2C, PSMD14, TAS1R1, IZUMO4, CCDC74A, GPR151, FOXJ1,
SPATA4, WNT9B, THPO, ERAP2, SDE2, TREML2, INSM1, CSTF2T, IZUMO1, LHFPL7, CIMAP1B, RPS28, C7, KIAA1143, RNF222, THSD1, PKIB, PPP1R14D, SLC35G6, UGT2B17, IP6K3, C8G, MNX1, CCR3, SLC36A3,
KLK13, ZNF235, NWD1, IRF8, FMOD, GDF10, PCDHB1, TCEA1, EFCC1, MRPS35, GRP, KLK2, TLR8, PFKFB1, B3GNT8, CD79A, TAOK2, OR7A17, ERMN, LRCOL1, FBXO42, TBXT, ZC3H12D, HES7, SLC25A45,
GRXCR1, FABP1, TSPAN1, UBE3B, RIMBP3C, GCOM1, CREB3L3, ATOH8, RRAS, SLFN13, TG, KCNN1, ATG4D, FAM209A, IQANK1, MYBPC2, KLHL35, TPTE2, ESYT1, GPR171, SPATA22, CRYGB, ARL5C, LMOD2, AKAP10,
TEK, ASCL2, SRF, HGD, GPR83, TMEM121, SLAMF1, PYM1, SPDYC, SPDYE2, GLIPR1L2, ZMYND15, AKNAD1, LRRC19, ADAMTSL4, COPB2, LRRC53, OCSTAMP, GNB1, HORMAD1, DDX56, HSPB9, KCNMB1, IQCF1, GPRASP3,
SH3BP4, GPD1, GOLGA6C, KLHL41, PTCRA, ZNF703, TBX20, SELENOH, SNTB2, CATSPERT, LCAT, SLITRK2, PAGE4, NTRK1, MRPS30, ENPP7, SLC25A31, MS4A15, AMDHD2, MYZAP, IL17B, SELP, FBXO39, CARD9, SCAF11,
GAD2, C1orf185, MAP3K19, GH1, MET, LENEP, C10orf105, PLCZ1, ATP2B4, DRP2, MROH5, GPT, NOXO1, PTGS1, GRAMD4, RIPPLY2, IZUMO3, RNF17, TNS4, CCDC9B, SLC16A11, ZC3H18, HSF4, FZD1, CTSS,
SERPINB8, PPP4C, KCNA6, EMCN, PEX10, ASIC4, PIGZ, SLC25A16, RSPH6A, HCCS, CELSR2, CSDC2
